Organism: Homo sapiens
Source: Enrichr library LINCS L1000 Chem Pert
Set type: genes differentially expressed after treatment with a drug or compound
Resource: https://clue.io/

Up-regulated or higher (55):
AGR2, ALDH1A1, ANO10, ASS1, BAG3, CCL2, CCNG1, CD59, COL3A1, FBN1, FGF13, FGFR2, FOLR1, FUCA1, FXR1, GOLGA8A, GOLGA8B, GPC3, GPNMB, GRAMD2B, HNMT, IGBP1, IGFBP7, INPP4B, ITM2C,
KLHL9, MAOA, MFAP5, MLPH, NEBL, NMRK1, PIK3C2B, PLA1A, PLAAT4, PROS1, RAB13, RAP1GAP, RFC5, RGS1, RPS4Y1, RSRP1, SAT1, SCYL3, SELENBP1, SEMA3C, SFTPC, SLC2A10, SORL1, SPINK1, TFAP2C,
TRIM2, WDR45, YPEL5, ZMYND8, ZNF217

Down-regulated or lower (29):
- ABHD6 (abhydrolase domain containing 6, acylglycerol lipase)
- EXOSC4 (exosome component 4)
- ST3GAL5 (ST3 beta-galactoside alpha-2,3-sialyltransferase 5)
- ODC1 (ornithine decarboxylase 1)
- EREG (epiregulin)
- EGR1 (early growth response 1)
- ANP32E (acidic nuclear phosphoprotein 32 family member E)
- GRIA2 (glutamate ionotropic receptor AMPA type subunit 2)
- EFNB2 (ephrin B2)
- AREG (amphiregulin)
- RBP1 (retinol binding protein 1)
- TYMS (thymidylate synthetase)
- UBE2C (ubiquitin conjugating enzyme E2 C)
- NR4A3 (nuclear receptor subfamily 4 group A member 3)
- EGFR (epidermal growth factor receptor)
- IGLL1 (immunoglobulin lambda like polypeptide 1)
- NIBAN1 (niban apoptosis regulator 1)
- SEPTIN11 (septin 11)
- TNC (tenascin C)
- LGALS3BP (galectin 3 binding protein)
- MMP3 (matrix metallopeptidase 3)
- SIK1 (salt inducible kinase 1)
- YBX3 (Y-box binding protein 3)
- GALNT14 (polypeptide N-acetylgalactosaminyltransferase 14)
- CTNNAL1 (catenin alpha like 1)
- CTSZ (cathepsin Z)
- FOSL1 (FOS like 1, AP-1 transcription factor subunit)
- NR4A2 (nuclear receptor subfamily 4 group A member 2)
- MTSS1 (MTSS I-BAR domain containing 1)

Gene list: LJP005 HT29 24H-NVP-AUY922-0.12
